# VU-0415113-1

Organism: Homo sapiens
Source: Enrichr library LINCS L1000 Chem Pert Consensus Sigs
Set type: genes differentially expressed after treatment with a drug or compound
Resource: https://maayanlab.cloud/sigcom-lincs/#/Download

Up-regulated or higher (246):
ABCA5, ABCC5, ACKR3, ADAM28, ADCY3, ADGRG2, ADIRF, AEBP1, AGA, AGR2, AIM2, AKR1C1, AKR1C2, ALDH1A1, AMZ2, AP1G2, APOD, APOL1, ARMCX2, ASNS, ATP2A2, ATP8A1, ATP8B1, BASP1, BAX,
BCAS1, BGN, BMP4, CANT1, CASP7, CAV1, CAV2, CBS, CCL4, CCL5, CCN2, CD200, CD27, CD38, CD40, CD79A, CD81, CD8A, CD9, CD99, CDCA4, CDK17, CEMIP, CHAC1, CHN2,
CHSY1, CIAO3, CLDND1, COL6A2, COL9A2, COMP, CPA3, CPE, CTSK, CXCL9, DEFA6, DES, DFFA, DHRS2, DKK3, DNAJB6, DNMBP, DOCK4, DPYSL3, ECM1, EDEM1, ENPP2, ENTPD1, EPN2, ESR1,
ETS2, F2RL1, FAIM, FBLN1, FBXL12, FBXW12, FCGRT, FGFR1, FKBP11, FOSL1, FRZB, FXYD1, FZD10, GAD1, GPATCH8, GPX2, GREB1, GRK5, GZMA, GZMB, GZMH, GZMK, HECA, HILPDA, HLA-DPA1,
HPGD, HPRT1, ID1, IDO1, IFITM1, IGF1R, IGF2BP3, IGFBP2, IL1R1, INPP5F, INSR, IRS1, ISG20, ITGA10, ITM2C, ITPR1, IVNS1ABP, JAM3, JCHAIN, KIAA0753, KRT13, KRT19, LCK, LEF1, LGALS1,
LMCD1, LPAR1, LPP, LRRC41, LSM5, LSM8, LTBP1, LTBP4, MAGED2, MAGEH1, MAN1A1, MAP7, MDK, MFAP2, MKNK1, MME, MMP12, MMP2, MMP7, MTHFD2, MXRA7, MYH11, MYO1D, MZB1, NAP1L1,
NASP, NID1, NKG7, NMRK1, NR0B1, OGA, OLFML2A, OSR2, PALLD, PCP4, PDGFRA, PIR, PITPNC1, PLA1A, PLA2G2A, PLAU, PLN, POLG2, POU2AF1, PPP1R16B, PRDX4, PRF1, PRPS2, PTGIS, PYCARD,
RAB40B, RABAC1, RADX, RAPGEF5, RARRES2, RCN1, RGCC, RGS10, RGS5, RND1, RTN2, RUFY2, SCGB2A1, SCYL3, SDS, SEL1L3, SERPINB1, SERPINB6, SERPINB9, SERPINE1, SERPINF1, SFRP4, SIK1, SLAMF7, SLC17A9,
SLC19A2, SLC1A4, SLC2A1, SLC2A3, SLC7A11, SMAD3, SMARCE1, SNX7, SOD2, SPINK1, SPRR3, SPRY1, ST6GALNAC2, STC1, STEAP1, STON1, SULF1, SUPT3H, SWAP70, SYT1, TESK2, TFF1, TFF3, TGIF1, THBS2,
TM9SF3, TMEM14B, TMEM50B, TPBG, TPM2, TRAF5, TSPYL2, TWSG1, TXN, USO1, USP11, VAMP5, VDAC1, VWF, WFDC1, WIPI1, WWTR1, ZEB1, ZNF160, ZNF721, ZSCAN18

Down-regulated or lower (248):
TCTA, CNOT4, MT1E, NFIB, PDZK1IP1, ATP6V1B2, ALDH9A1, S100A9, FLNA, SRD5A1, EPB41L3, KCTD12, TMX2, KLK5, FCN1, CRISP3, LTF, DHRS3, SF3A3, CALR, GABRE, HERC5, LEPROT, DSG1, FOLR1,
WT1, CEACAM6, CEACAM8, IFI44, MLEC, ZNF512B, JPT1, SUCLG1, SLC5A6, SH3YL1, FLRT3, TNPO3, IRS2, C3, ACOX2, DOK5, SPINK5, CYP1B1, MSRA, OAT, NAP1L3, HPD, MAEA, AZGP1, RHOB,
DMXL2, PLS1, RELN, LIMCH1, ITGAM, OXTR, F5, IFI44L, CRYAB, ZBTB18, FMO1, APOBEC3A, IL17RB, RPS4Y1, AUTS2, NAPA, MKKS, DNAJC6, ST6GALNAC5, CLEC5A, PNMA2, UQCRC1, EPHX2, EREG, KHDRBS3,
HLF, B4GALT5, A1CF, VTCN1, AOX1, CDC42EP3, CPPED1, PLK1, KIF20A, TXNDC9, EIF5A, PRDX2, GAP43, ADRB2, KCNJ16, HMGCS1, DSP, ATP6V1D, FJX1, GPX4, IQGAP2, JUP, CS, AK4, PAH,
PEBP1, PTX3, KRT14, COBL, KCTD5, AGAP1, CD36, TMSB15A, TRIM14, RNF187, SLC34A2, C5AR1, DKK1, ADIPOQ, ATP6V0D1, DYNLT1, TRIM29, CHI3L2, CXCL14, NFATC3, PI3, POR, PITX1, RBM47, LPL,
RBP4, DHCR24, TRIB2, KRT81, CDA, CCR1, TLR4, PRAME, CKB, BPI, ZDHHC6, CXADR, TEX30, ABCA3, SCGB2A2, KRT5, KHK, GATM, TSPO, RXRA, PCK1, CX3CR1, AQP9, NEK2, FGB,
RAB5IF, MNDA, PRKCA, IFIT1, SLC27A2, VPS28, QDPR, CLDN10, FGF13, DIPK1A, HMG20B, SOX9, CEACAM1, HSPA1A, ACAA2, AQP3, DPYD, FLG, CAPN2, CTSA, CDC42, DEFB1, ATP6V0E2, SLC33A1, DNAJA3,
KRT17, UGT2B28, CHI3L1, LAPTM4B, RAB25, CST6, RETSAT, PCOLCE2, CSTA, SATB2, SFRP1, ACVR1B, GPRC5A, S100A7, IDH3B, SCEL, SLC4A4, WWC1, NDUFA3, CDH2, RTN3, PROM1, COX5B, PNPLA2, CYCS,
LRP2, PGAM1, DHRS11, TMT1A, GABRP, S100A2, GPI, ACSL1, OAS1, EPHX1, FABP4, MCOLN1, CES2, ALOX5, CYBB, PGAP3, MRPS2, IFRD2, NACC2, MGAM, CPS1, MTMR11, CCR2, BBOX1, PIN1,
MMP8, APLP2, TNFSF10, ACAA1, MAF, CRABP2, DYNLRB1, CDH3, TRPS1, SLC25A1, SLC17A3, CLTB, SLC7A7, LRRN3, SOX11, MAFB, OSBPL3, NHERF1, AP2M1, SLPI, CHPT1, KRT7, PYROXD1
